LJP009 HT29 24H-dasatinib-0.04
Homo sapiens, Enrichr library LINCS L1000 Chem Pert

Set type: genes differentially expressed after treatment with a drug or compound
Resource: https://clue.io/

Up-regulated or higher (44):
- AHNAK2 (AHNAK nucleoprotein 2)
- ALDH1A1 (aldehyde dehydrogenase 1 family member A1)
- AMACR (alpha-methylacyl-CoA racemase)
- ANXA4 (annexin A4)
- BASP1 (brain abundant membrane attached signal protein 1)
- CALML4 (calmodulin like 4)
- CCDC92 (coiled-coil domain containing 92)
- CCND2 (cyclin D2)
- CFB (complement factor B)
- CRISP3 (cysteine rich secretory protein 3)
- DIAPH2 (diaphanous related formin 2)
- ERBB3 (erb-b2 receptor tyrosine kinase 3)
- FBXO11 (F-box protein 11)
- FHL1 (four and a half LIM domains 1)
- FOXO4 (forkhead box O4)
- GNAS (GNAS complex locus)
- GRN (granulin precursor)
- INAVA (innate immunity activator)
- KCNK1 (potassium two pore domain channel subfamily K member 1)
- KLF4 (KLF transcription factor 4)
- LXN (latexin)
- MAOA (monoamine oxidase A)
- MINDY1 (MINDY lysine 48 deubiquitinase 1)
- NEFL (neurofilament light chain)
- PBXIP1 (PBX homeobox interacting protein 1)
- PDZK1IP1 (PDZK1 interacting protein 1)
- PNMA2 (PNMA family member 2)
- PRUNE2 (prune homolog 2 with BCH domain)
- RARRES1 (retinoic acid receptor responder 1)
- REG1A (regenerating family member 1 alpha)
- S100A11 (S100 calcium binding protein A11)
- SGK1 (serum/glucocorticoid regulated kinase 1)
- SLC44A4 (solute carrier family 44 member 4)
- SNAP25 (synaptosome associated protein 25)
- SOX4 (SRY-box transcription factor 4)
- SQSTM1 (sequestosome 1)
- SUCLG2 (succinate-CoA ligase GDP-forming subunit beta)
- TBC1D4 (TBC1 domain family member 4)
- TCEAL4 (transcription elongation factor A like 4)
- TM9SF2 (transmembrane 9 superfamily member 2)
- TNS1 (tensin 1)
- TSPAN1 (tetraspanin 1)
- TUBA1A (tubulin alpha 1a)
- WDTC1 (WD and tetratricopeptide repeats 1)

Down-regulated or lower (30):
- PDCD10 (programmed cell death 10)
- MMP9 (matrix metallopeptidase 9)
- CD58 (CD58 molecule)
- BTG3 (BTG anti-proliferation factor 3)
- TRH (thyrotropin releasing hormone)
- PRPF4 (pre-mRNA splicing tri-snRNP complex factor PRPF4)
- ALB (albumin)
- HLA-DQB1 (major histocompatibility complex, class II, DQ beta 1)
- KRT17 (keratin 17)
- RBP1 (retinol binding protein 1)
- CDC42 (cell division cycle 42)
- RDX (radixin)
- TM4SF1 (transmembrane 4 L six family member 1)
- COPS4 (COP9 signalosome subunit 4)
- TMEM97 (transmembrane protein 97)
- KRT23 (keratin 23)
- HLA-DQA1 (major histocompatibility complex, class II, DQ alpha 1)
- CTNNAL1 (catenin alpha like 1)
- SNAI2 (snail family transcriptional repressor 2)
- DNAJC12 (DnaJ heat shock protein family (Hsp40) member C12)
- HBB (hemoglobin subunit beta)
- PRKAR2B (protein kinase cAMP-dependent type II regulatory subunit beta)
- SERPINA5 (serpin family A member 5)
- AREG (amphiregulin)
- SDC2 (syndecan 2)
- SLC5A3 (solute carrier family 5 member 3)
- SOX9 (SRY-box transcription factor 9)
- POLE2 (DNA polymerase epsilon 2, accessory subunit)
- MEF2C (myocyte enhancer factor 2C)
- IL17RB (interleukin 17 receptor B)
